Organism: Homo sapiens
Source: Enrichr library L1000 Kinase and GPCR Perturbations
Set type: genes differentially expressed after knockdown, knockout, mutation or overexpression of the named gene
Resource: https://clue.io/

Up-regulated or higher (300):
CCDC28B CSN2 BICDL1 ITSN2 TRIM52 XYLB LCOR DUX4L8 TOR1B NAGA PWP2 HTR7 CHKA AHNAK MAGI1 GH1 FRK SI CASP10 P2RX3 NEK4 ANKS1B LGALS8 TUBB1 SNX27
APC ADRA1A ALPK1 MRM1 LPAR2 FBXL8 LOC254896 ERBIN PSMB5 SNTG2 CHPF TNP2 RERE H4C7 RASSF4 ELL DELEC1 RAD50 FRS2 ZNF556 ENTREP2 CYSLTR2 FN1 TRMU PDE12
DSTYK RS1 CLC MED31 OR7C1 B3GALT1 ATP8B3 H6PD DCAF4 PRDM10 TTLL5 FAM193A BMP7 GUCY1B2 PCDH9 PEX16 VENTXP1 MAP4 HOXD12 ZNF702P JHY SLC12A4 CRHR2 SEMA3B KIF26B
ETV2 SIKE1 TUB TMEM204 SOCS1 PHF21A ALDOAP2 CBFA2T2 SIPA1L3 NHLH2 HROB MYCT1 XPNPEP3 NACA2 LY96 SEMA3D ZNF749 MAU2 FZD8 CNGB1 SIRT3 FPR3 ABRAXAS2 CCNP PKD2
DCAF10 ETV6 HCRTR1 KIF25-AS1 SIRT4 CTLA4 KISS1 HRH2 GRB10 H2AC6 H4C13 FBXL12 CYB5R1 CSHL1 RPS7 ZNF675 TGFA LRRC37A3 CDC40 INPP5E PBOV1 LAS1L LBX1 SLC34A1 DPF3
SPATA31F2P GPR32 PRICKLE3 MYH7B TMED7 SAP30L RP2 IL3 CELF1 CLEC16A ZSCAN12 GAB1 ZFC3H1 CPB1 TNFRSF4 CNOT6 ABO RASSF8 DPYS MTUS2 AHCYL2 CYRIB SLC16A3 IFIH1 LOC100130331
NR2E3 KCNE1 KRT33A ENOSF1 DPP3 DMP1 NPBWR2 ZNF133 DHX34 POU3F4 ZBTB7B ZFYVE26 C3orf36 KRTAP2-4 CDC16 MAPK4 ZNF549 WIZ TAOK3 PCYT1B BIN3-IT1 UNC93A NCR2 COPA KCNF1
RGP1 KRTAP1-1 ZCCHC4 GH2 RXFP3 PACS1 DOHH NR4A1 PARP11 ATXN7L1 RMDN1 MTMR8 IL12RB1 BTF3P11 ALDH3B2 RBBP9 EVC MACF1 CCAR2 MEN1 MAPK11 TUT1 FLJ42627 PPARA PLAAT2
ADO MSRA PMVK XCR1 PRX ADAM3A RBL1 ANKRD53 C22orf31 LOC729799 TAS2R10 GRIK1 TEX28 BTG4 DNAAF8 KRTAP1-3 PKNOX1 ZNF224 SLC25A44 NAT8B TRIM23 ATPAF2 UBQLN4 PDX1 GP9
HTATSF1 ST18 MIR622 PCDHGA11 NOLC1 RNASE3 ABCC5 FBXW10B EPB41L5 DNAJC13 OPN1SW SOX1 AGGF1 CYTH4 EPB41L4A UBA5 KCTD3 TKFC UBXN2B LOC400084 STAT1 TAS2R13 KIAA0408 MMP28 RUNX1
ZNF839 RPS6KA6 FOXE1 B3GALT5 ZNF701 ALX4 SPIN2A EVI5 NOTCH4 TAS2R9 CST7 CHD4 MRTFA GRIK4 SOX14 TECTA NAB2 IGLV6-57 IREB2 STXBP3 ART4 YEATS2 LATS1 ARR3 TRPC2
RAD52 IFNA2 AIM2 NEUROG3 SLC11A1 MLL4 ANP32A-IT1 CCT8L2 CACNA1B NYX VPS13A E2F2 CBARP CIITA ZER1 ZC3H7B C8orf44 MAPRE2 EPB41 ATP11A ERC1 ELP6 FABP2 CRYBG2 PLD2

Down-regulated or lower (300):
AARS1 ABCD3 ADAM30 ADM AGTR2 AKAP11 ANAPC15 ANKHD1 APOL6 ARHGAP45 ARHGEF10L ARMH3 ARPC4 ASAH1 ASL ASPM ATP5PB ATP5PO ATP6V0C ATP6V1G2 ATP8A2 ATXN2L BANP BIRC5 BORCS6
BRCA1 BRD1 BRF1 BSN BTC BUB1 C1orf159 CACNG1 CALM3 CAPN2 CASC3 CASP2 CBLB CCDC9 CCN2 CD320 CDC20 CDC23 CDC25A CDC27 CDC7 CDK12 CDK5RAP1 CDKN2D CENPA
CENPN CERS2 CFL1 CHST3 CLN6 COL19A1 COPS8 CSNK1G2 CST8 CTNNA2 CUL2 CYP4A22 CYP7B1 DAZAP1 DBNDD1 DCAF1 DCAF15 DCTPP1 DDX18 DDX19A DDX28 DDX47 DECR1 DENR DNAJA4
DNM1 DPH2 DPY19L2P2 EDC4 EEF1G ELAVL2 EMID1 ERMAP FAAP100 FAM204A FAM86C1P FAM89B FKBP8 FOXM1 FRG1 GAD2 GAMT GCDH GGCX GINS3 GNA14 GNAO1 GPRC5C GRK6 GTF3C2
GYPA H2AX HAND1 HILPDA HJURP HMG20B HMGXB3 HMMR HS3ST1 HSPA8 IKZF4 IL4 ITGB5 JPT2 KCNAB3 KCNJ6 KCNK7 KHDRBS1 KIF13B KIF15 KIF18B KIF1C KIF2C KIF4A KIFC1
KRT84 LAIR2 LBR LDB1 LEFTY2 LFNG LGR5 LIFR LINC00115 LINC01963 LSM2 MAGEC3 MAK16 MAP2K1 MAP4K2 MAPK13 MBIP MBOAT7 MCOLN3 MED21 METAP1 METTL2B MIS18A MKI67 MLEC
MLST8 MRPL17 MRPL9 MRPS14 MRPS35 MSH6 MX2 NAA60 NCALD NCAPD3 NCAPH NEK2 NFRKB NLE1 NME4 NOL6 NONO NOP56 NRP1 NUP54 NUP88 NUP93 OAS1 OGFOD2 OR5I1
PAGR1 PARD3 PARP6 PCIF1 PDCD2 PDK2 PGRMC1 PHKA1 PHKG1 PHLPP2 PIN1P1 PKD2L2 PKMYT1 PLA2G3 PNP POLA2 POLB POLDIP3 POLR2C POLR2L POLR3K PPID PPP2CA PPP2R2D PPP4C
PRC1 PRIM1 PROSER1 PRP4K PSMD6 PTTG1 PTTG3P PYY2 RAB11A RBM22 RECQL4 RFX7 RHBG RIPPLY3 RNASEH1 RNF8 RPL14 RPL27 RPL36AL RPLP1 RPN1 RPS2 RPS4Y1 RSL24D1 RSRC2
RTCB SEMA4F SH3GL3 SINHCAF SIX5 SLC18A1 SLC25A32 SMIM8 SMYD5 SNAPC5 SNHG14 SNRNP25 SNTB2 SNU13 SOD3 SON SOX4 SPAG7 SPMAP2 SRBD1 SRRM1 SSX2IP STMN1 STRAP SUCLG1
TADA3 TCP10L3 TESPA1 TEX15 THAP7 TIAL1 TIMELESS TIMM10B TINF2 TKT TMC7 TMEM126B TMEM9B TNK1 TOMM22 TOP2A TOP3B TRAF6 TRIM17 TRIM32 TRMT1 TROAP TRPM8 TSC22D2 TTK
TUBA4B TUBG1 TULP1 U2AF2 UBE2E1 UCN UCP2 UMPS VAPB VPS28 VSNL1 WDR74 WDR83OS WTAP XPO7 YIF1B YOD1 ZDHHC7 ZMYM5 ZNF239 ZNF3 ZNF324B ZNF35 ZNF395 ZNF639

Gene list: NPBWR1 knockdown 96h A549
